Gene set: 3d DTL
Species: Rattus norvegicus
Database: Enrichr library TG GATES 2020
Set type: genes differentially expressed in rat or human cells and tissues after a compound
Resource: https://toxico.nibiohn.go.jp/english/

Genes (245):
Abcc3 Abcc9 Abcd3 Acadsb Acot4 Acsm2 Acsm5 Adamts9 Adora2b Akap5 Akr1c3 Akr1c3l1 Akr7a3 Aldh1a1 Aldh1a7 ALDR5 Angptl2 Apex1 Api5 Apoa4 Appl1 Arl6ip1 Arpp19 Asf1a Atf7ip
Atp2b2 Atp6ap1l Baz2b Bub1 C1h11orf24 Ca3 Ca5b Cacna1f Cav2 Cavin3 Ccng1 Cd14 Cdc20 Cdh17 Cdkn1c Cemip Cep76 Chn2 Cimap1b Cldn25 Cmtm6 Cmya5 Col13a1 Col1a2 Col4a2
Col5a1 Col5a2 Copg1 Cpd Crem Cryl1 Csrp1 Cyp1a1 Cyp1a2 Cyp26b1 Cyp2c13 Cyp8b1 Dab1 Dag1 Ddx21 Decr1 Disp1 Dnajc14 Dnm1l Dot1l Dph5 Eci1 Efna5 Eif4ebp1 Emp1
Entpd5 Ephx1 Fabp4 Fam151b Fam89a Fermt2 Fgf1 Fkbp11 Fndc4 Foxa3 Frmpd4 Galnt4 Gas5 Gatb Gatm Gbp7 Gch1 Gclc Gde1 Gja5 Glrx Glyatl2 Gpatch2 Gpm6a Gpn3
Gramd2b Gria3 Gsr Gsta3 Gstt1 Gstt3 Hamp Hao2 Hddc3 Heatr4 Hlcs Hm13 Hnrnpa2b1 Hsd17b2 Hsdl2 Htatip2 Hyls1 Igfals Igfbp1 Ikzf5 Il13ra2 Inhba Inhbc Inhbe Irak1
Irs2 Islr Itga7 Jchain Jund Knstrn Leng1 Lgsn LOC100912002 LOC501038 Lox Loxl2 Lrat Ltbp4 Mapkapk2 Mars1 Mcrip2 Mdm2 Me1 Mecom Meox2 Mest Mmd2 Mpdz Mplkip
Mtss1 MUP8 Mybl1 Myh7b Naa10 Naa30 Nhej1 Niban2 Npas2 Nqo1 Nrep Onecut2 Pabpc4 Pak1ip1 Pck2 Pde4b Pdk1 Phtf1 Pklr Pla2g12a Pla2g6 Plce1 Plcxd2 Pld1 Plk1
Pmm2 Popdc2 Ppp1r2 Prph Psph Ptger3 R3hdm2 Rab30 Rad23a Rad23b Rai14 Rcan1 Rdh5 Reep6 Rgs16 Rhob S100a8 S100a9 S1pr2 Scd Sdr42e1 Serpina5 Sez6 Sgk1 Sh3bgrl
Simc1 Skil Slc10a2 Slc16a10 Slc17a3 Slc22a5 Slc25a45 Slc26a8 Slc34a2 Slc35e3 Slc43a2 Slc6a6 Slco1a6 Snrnp25 Snrpd3 Socs2 Sost Sox7 Spink1 Spire1 Srxn1 Ssr1 Stac3 Tbc1d10a Tma16
Tmbim7 Tnfrsf9 Tnrc6a Trim36 Tsc22d1 Txnrd1 Ubac1 Ube2c Ugdh Uggt1 Ugt2b1 Vangl1 Wdpcp Wdr3 Wfdc21 Zdhhc23 Zfp318 Zfp451 Zfpm1 Zmiz2
